Organism: Homo sapiens
Source: Harmonizome dataset LINCS L1000 CMAP Signatures of Differentially Expressed Genes for Small Molecules
Set type: small molecule perturbation
Association: gene-small molecule associations by differential expression of gene following small molecule perturbation
Measurement: gene expression by L1000 assay

Increased expression (56):
1060P11.3, ABCC3, ABCG1, ABHD6, AURKA, AUTS2, CEMIP, CHD7, CHST11, CLDN3, CLEC2B, COCH, CTSZ, DLK1, EPHB2, FABP4, FBN2, FSCN1, GALNT2, GPRC5B, ID1, ITGA6, KCTD5, KRT23, KTN1,
LAMB3, LAMC2, LIMS1, LRRFIP1, LYPD1, MECOM, MMD, MTA1, MUC16, PIP, PLCB1, PRRC2C, PRSS2, PTGS1, QPRT, SERPINA5, SLC12A2, SLC7A11, SLPI, SOX9, SPON1, ST6GALNAC2, TBC1D8, TCERG1, TCF4,
TCL1A, TGFBR2, TIMP3, UBE3C, VDAC1, WT1

Decreased expression (65):
- TCN1 (transcobalamin 1)
- IGFBP5 (insulin like growth factor binding protein 5)
- CXCL9 (C-X-C motif chemokine ligand 9)
- NEBL (nebulette)
- SFN (stratifin)
- KDM5D (lysine demethylase 5D)
- FRY (FRY microtubule binding protein)
- HLA-C (major histocompatibility complex, class I, C)
- ENO2 (enolase 2)
- DIO1 (iodothyronine deiodinase 1)
- RFC2 (replication factor C subunit 2)
- MSMB (microseminoprotein beta)
- DDX17 (DEAD-box helicase 17)
- LUM (lumican)
- SIK1 (salt inducible kinase 1)
- NPEPL1 (aminopeptidase like 1)
- INSIG1 (insulin induced gene 1)
- PHLDA2 (pleckstrin homology like domain family A member 2)
- NISCH (nischarin)
- ANOS1 (anosmin 1)
- RPS4Y1 (ribosomal protein S4 Y-linked 1)
- CDK1 (cyclin dependent kinase 1)
- BNIP3L (BCL2 interacting protein 3 like)
- GPNMB (glycoprotein nmb)
- NEFL (neurofilament light chain)
- ASCL1 (achaete-scute family bHLH transcription factor 1)
- HLA-F (major histocompatibility complex, class I, F)
- FBP1 (fructose-bisphosphatase 1)
- DNAJA3 (DnaJ heat shock protein family (Hsp40) member A3)
- GADD45B (growth arrest and DNA damage inducible beta)
- NFKBIA (NFKB inhibitor alpha)
- BTG2 (BTG anti-proliferation factor 2)
- IGFBP3 (insulin like growth factor binding protein 3)
- SYNGR1 (synaptogyrin 1)
- IL6 (interleukin 6)
- MSRB2 (methionine sulfoxide reductase B2)
- CYB5A (cytochrome b5 type A)
- CDCA4 (cell division cycle associated 4)
- H1-10 (H1.10 linker histone)
- SPTSSA (serine palmitoyltransferase small subunit A)
- SCCPDH (saccharopine dehydrogenase (putative))
- NREP (neuronal regeneration related protein)
- TBC1D9 (TBC1 domain family member 9)
- DDX3Y (DEAD-box helicase 3 Y-linked)
- CXCL10 (C-X-C motif chemokine ligand 10)
- H1-0 (H1.0 linker histone)
- LGALS3 (galectin 3)
- CRABP1 (cellular retinoic acid binding protein 1)
- P4HA2 (prolyl 4-hydroxylase subunit alpha 2)
- ATP1B1 (ATPase Na+/K+ transporting subunit beta 1)
- CBR3 (carbonyl reductase 3)
- SAT1 (spermidine/spermine N1-acetyltransferase 1)
- MAFB (MAF bZIP transcription factor B)
- EIF1AY (eukaryotic translation initiation factor 1A Y-linked)
- CCL2 (C-C motif chemokine ligand 2)
- SPINK2 (serine peptidase inhibitor Kazal type 2)
- C7 (complement C7)
- WEE1 (WEE1 G2 checkpoint kinase)
- PPIC (peptidylprolyl isomerase C)
- AK4 (adenylate kinase 4)
- SOX4 (SRY-box transcription factor 4)
- SCGB1A1 (secretoglobin family 1A member 1)
- KLF10 (KLF transcription factor 10)
- COPS7A (COP9 signalosome subunit 7A)
- TACSTD2 (tumor associated calcium signal transducer 2)

Set: BRD-K92428232_GSK-461364_HA1E_24_h_3.33_um
